Organism: Homo sapiens
Source: Enrichr library LINCS L1000 Chem Pert
Set type: genes differentially expressed after treatment with a drug or compound
Resource: https://clue.io/

Up-regulated or higher (59):
ALOX5AP, API5, ARHGAP12, CD163, CEBPZ, CLCNKB, COPS8, CPNE6, CPOX, CYP2E1, DIMT1, ECPAS, EIF5A, FGA, GNAT1, GPATCH8, HBB, HSPA13, HTR2C, IDS, IDUA, IFT122, IGHMBP2, IPPK, ITGA1,
KBTBD11, KCNMA1, KDM4A, KRIT1, KRT4, LCN2, LSM14A, MARS1, MEAK7, MPP3, MPZL1, NAV2, NHLRC2, NPHP4, NPR1, NR4A3, NRG1, PCBD1, PID1, PPP2R5A, PRLH, PRR14, PRR16, SHTN1, SNX11,
SULT1E1, SYNRG, TAPBPL, TG, TNK2, ULK2, YRDC, YWHAE, ZNF329

Down-regulated or lower (34):
ACSBG1, APBA1, ARHGAP25, BTC, C1orf35, C6orf62, CCDC121, CD47, CD86, CDC40, CDKN2A, CFLAR, CLEC4M, CPNE6, DEXI, DMWD, DNASE1L1, DRD1, ERG, ESS2, GRB10, GSDME, HADHB, HEBP1, HLTF,
HNRNPH2, LST1, NOLC1, RALGDS, RETREG2, REX1BD, SMAD3, TMEM259, YJU2

Gene list: CPC005 A549 24H-gelsemine-10.0
